Gene list: BRD-K37529519
Species: Homo sapiens
Database: Harmonizome dataset LINCS L1000 CMAP Chemical Perturbation Consensus Signatures
Set type: small molecule perturbation
Association: gene-small molecule associations by differential expression of gene following small molecule perturbation
Measurement: gene expression by L1000 assay

Increased expression (48):
CD40, GNAI1, ENOSF1, SLC35B1, GRHPR, CD101, CLSTN3, ERBB4, PSME2, RUVBL1, USP3, BTBD3, SLC35D2, CTF1, CXCR6, KIF16B, DIO3, PALMD, ART4, CYP1A1, DRICH1, MVB12B, IPPK, CAMTA1, RAD51AP1,
ANO2, CDC42, HPD, STAT5B, USP16, TSPAN9, SRPK1, WDR45B, IL32, EXT2, ARF6, WBP11, NUP153, NRBP1, THAP10, COXFA4L2, NFE2L2, UTP18, PRDM11, GRM6, POLR1C, SEC14L5, RTF2

Decreased expression (49):
MAP4K4, LYN, UCN, ADCY2, HOXA5, DIAPH2, KCNK2, CTNND2, NALF1, CDC20, SKAP2, DSCAM, FGFR2, PURA, CHEK1, MRPS16, FAM114A2, PRKG2, TRPV1, MTNR1A, SMC6, SRPX, CTNND1, JAKMIP2, ABCC3,
ZNF667, AMMECR1, STAMBPL1, SLC38A7, ARHGAP22, SIGLEC8, PLEKHA8P1, CATSPERG, CD22, PCDH9, GALNT8, DMRT1, H2BC17, CHRNA5, ZNF415, LPP, KLHL12, RNF216, UQCRB, GATAD2A, SLC6A1, FRMD4A, COQ4, UROD
